Silenced gene: ZSCAN5B
Species: Homo sapiens
Database: CM4AI KOLF21J CRISPRi Gene Perturbation Atlas, Harmonizome

Up-regulated genes (239):
PDIA2, KCNT1, PRR29, SPEF2, CXCL13, PITPNM1, CBY2, SHISA8, SIX6, PRRT1B, BCLAF3, C11orf91, OR5P3, ATP2B3, SYAP1, OR52E5, IQCF1, TCEAL2, NT5C1A, H3C7, POC1B-DUSP6, FMN1, FOXP3, NFAM1, EPHA10,
TNNI2, TMEM119, ADAD2, ATOH7, HOPX, GCNT3, CEL, CATSPERZ, AMHR2, MTMR11, B3GALT2, MMP13, MYH6, TCN1, THBD, GARIN6, FOXK1, OR2B6, OR13H1, RANBP3L, CDK19, CTXN2, TBX3, SH2D5, LRRTM2,
TMEM230, ADRA1B, PCDHA8, SIGLEC1, GJC2, BRICD5, TMEM65, LOC124903233, LY6G6C, ZNF74, CRTAC1, IP6K3, ZC2HC1C, CFP, H2BK1, ATP13A5, BGN, CSF1R, CIMAP1B, IL22RA1, SPPL2A, DNAI7, OR1R1, MAGEH1, CALCA,
WFDC13, GNAT1, POTEJ, KDELR2, SLC38A11, CD79A, GZMM, GAL3ST2, IL17REL, AQP7, PNLIPRP1, RSPO1, COL20A1, CCDC38, FGF8, CCDC152, ADAM2, GABRA4, WDR87, CIMIP2B, MYL4, CRYAA, AKNAD1, EPHA8, MEOX2,
GLYATL3, WNT3A, ELAVL4, TEX36, SKOR2, LOC122539214, SACK1D, TRPC5OS, ZBTB47, EXTL2, SLC6A19, CHRNB3, FGF17, NEUROD1, CARNMT1, CDKN2C, AOC3, PHACTR3, MROH5, TRPV5, CASS4, MPIG6B, MC4R, RNF224, SOX14,
NT5C1B, FHL5, ODAM, AKR1C2, ZPLD1, SMIM22, PCP4L1, NANOGNB, RS1, SASH3, ID4, ADRB3, IFIT2, OR1L8, ADAM18, MYF6, CHSY1, SIGLEC15, SOX8, LRRC10B, LYZ, GBP1, VCX3A, HHIPL2, TNFRSF19,
OR8A1, ORM2, DES, RELB, MYOM3, FAM199X, TRIM8, LIPC, GNAT3, PCBP2, GPR52, CPA3, KLF1, THRAP3, PIK3R2, IL5, YWHAG, TECRL, HAP1, SPATA46, ATRX, FGF7, APCDD1, LILRB5, TDRD6,
FETUB, EPO, UPF3B, PTPRC, PRLR, HCFC2, SELL, AREG, PLIN4, GPR150, AIG1, CLTC, UBE2U, PCDHGA4, CD28, PRPS1L1, CSMD2, PRTG, CD40, MSRB3, IER3IP1, TSC22D4, MINK1, IFITM5, ERVW-1,
G6PC2, NABP1, BTNL3, ABCA13, GBP3, PAGE4, PCDHAC2, ARL14EPL, SHQ1, EPN2, ADRA1D, FOXN4, DENND1B, ZNF140, KLHL6, F13B, CYP4F2, CCL5, OR3A1, SERPINB5, SMIM17, ARIH1, SNAI2, SLC7A14, ZNF398,
ITIH2, PTGS1, COMP, RRAD, ZSCAN32, PITHD1, CD5, RIMBP2, HBZ, TRIM15, PWWP2B, RSPH10B, THEM5, PTH1R
